Organism: Homo sapiens
Source: Harmonizome dataset LINCS L1000 CMAP CRISPR Knockout Consensus Signatures
Set type: gene perturbation
Association: gene-gene associations by differential expression of gene A following perturbation of gene B
Measurement: gene expression by L1000 assay

Increased expression (250):
LSM5, CXCL12, ADO, CXCL14, BAMBI, RNF167, RTN2, MARCKS, EGR2, BRCA1, TFF3, LEFTY1, PID1, EIF5A, SEMA5A, RGS4, TIMM22, MT1E, CRELD2, NTRK2, BASP1, COPS7A, TFPI, MT1X, GPR137B,
PDE2A, LINC00623, TAGLN, ALCAM, ACTA2, DNASE1L3, DAXX, DLK1, SCGB2A2, KRT14, NIBAN1, RPL36, APOD, OSBPL8, NRN1, TMEM176A, ADD3, NEFM, ANXA6, TCN1, NPY1R, MT1HL1, SLC26A3, DEFA4, RRAGA,
SPARC, PHTF2, LY96, SNAP25, FABP4, SPOCK1, CDKN1B, ATP10B, LCP1, GGCT, CCL5, TMEM158, CDCA4, HCFC1R1, MFAP3L, SUCLG2, MCOLN1, COMMD8, PFDN4, GAS1, SRPX, PRKACB, CYRIA, HS3ST2, GPNMB,
FRZB, KRT5, CSPG5, MT1H, BPIFA1, THBS1, CCL21, ATRAID, THBS2, C14orf132, PLIN2, NR2F1, PLGRKT, A2M, TMEM45A, LDB2, KRT17, MZT2A, WDTC1, SNCA, LGALS1, FGFR4, FABP1, OLFM1, PADI2,
PLN, SOX10, TIMM9, ERLIN2, MT1G, WDR7, CLDN8, HTRA1, ATOX1, SELENOW, RPS17, DNAJC12, GNAL, PDLIM5, ATP5F1E, TSPAN3, H2BC5, IKBKE, CLCA1, PHACTR1, TSNAX, SLC25A11, NDRG2, HEY1, ZG16,
STK10, TNC, SUPV3L1, PAPSS2, PCSK1N, JCHAIN, PRDX4, MT1F, AOC1, FCGBP, ELF5, DMBT1, HOXC10, ADH1C, KLHL2, BTBD1, BCL2A1, CREB3L2, C4BPA, ZNF267, MAFB, CCND2, ADRA2A, XPNPEP1, ACP5,
IMPDH2, CMAHP, PHB2, ZCCHC24, PCLO, MMP9, PCYOX1L, AQP3, COX7A2, SIKE1, PDE4A, FAIM2, CEACAM7, FGF1, TPI1, PBLD, DCXR, HMGCR, TNNT1, MCTP2, HSD11B2, AGTR1, PDE4B, PDLIM2, COL3A1,
TIE1, WASHC4, PTGDR, HIP1R, TPD52, DIPK1A, SCNN1B, THOC7, ACAT2, PHF20, FAM3C, S100A6, ZEB2, VRK1, CTSK, CYBA, IMPACT, SRI, ICAM2, CDC20, CUTA, ARMCX6, IFT27, KMO, SERHL2,
ARHGEF9, ZCCHC10, ARG1, SLC44A4, LYVE1, PSMB3, FMO1, HSPA2, IGF1, SURF1, PTPRO, RNF128, RABAC1, NCAM1, TARP, DCX, KRT10, JOSD1, JAG1, CEP170, CUEDC2, TSPO, NPTX2, KCNS3, DIAPH2,
CHP2, UGT2A3, THY1, ANK2, MCTS1, DDIT4, HS2ST1, TRIM36, LGALS4, ENO3, COMMD4, NDUFA3, RASIP1, MMP7, KRT15, MIA, ADH1B, COA3, COMMD9, GNB2, ACTG2, EOGT, RPS27L, PARM1, SFRP4

Decreased expression (250):
SSBP2, CHAC1, HSPB1, CLU, CHI3L1, CXCL10, CXCL9, MYO5C, ALDH1A1, BMP4, LEF1, FLRT3, ALDH2, MECOM, AUTS2, HERPUD1, ATF3, MAP7, ATP6V1D, TM4SF1, CFB, RRS1, ALDH7A1, TFRC, LYZ,
PLAAT3, ABLIM1, AKR1C3, POLR2D, BST2, CYP4B1, S100A8, RHOBTB3, DDX21, SERPINB8, STAT1, MX1, PHACTR2, JPT2, SERPING1, VLDLR, TTC17, AKAP8, TAP1, SLC7A11, CXCL11, FZD6, ANXA3, LRRFIP1, PGGHG,
IFI44L, SERPINB1, ZSCAN18, DKK1, APOA1, KMT5B, KLF6, SCNN1A, PBX3, PERP, ADAMTS1, APOA2, MEIS1, SORL1, SH3BP4, S100P, CNPY3, LAMP3, PLPP3, TNS3, ZKSCAN1, HACD1, KRT7, MNDA, MYO6,
ERAP2, OAS3, PTGS2, HEBP2, SRSF5, GPRC5A, WLS, ALDH3A1, MAST4, OSR2, HSPA6, KYNU, WNK1, ZHX2, MYRF, SERPINB9, CD14, ASNS, ACOX2, NEBL, HLA-C, PSMB9, SCD5, COL4A5, HLA-B,
SPRY1, TNFRSF12A, XIC, SQLE, RHOB, GAB2, UBE2L6, AGAP1, CERS2, CHI3L2, HSPA4L, FZD5, SSX1, ST18, AKR1C2, FN1, OPHN1, SMC1A, CDA, CTSZ, TBC1D1, CPD, WWC3, PSMB8, NR4A2,
GRB14, DDIT3, ACSS3, SNRPB, ID2, IL6ST, TGM2, S100A9, HLA-F, PRDX1, DAPK1, PGD, BTF3P11, SERPINA1, PXDN, XAF1, KAZN, USP9X, PSCA, UBXN7, SRC, KCTD14, RNF130, SMARCA1, CA2,
CDS1, GATM, FOXF1, RSRC2, MECP2, LCN2, F13A1, BLNK, ABITRAM, ERBB3, APOH, EMX2, GULP1, ASS1, STAT3, ALDH5A1, ADGRL2, PNN, EXPH5, YAP1, TRIM22, SHTN1, DNAJA1, MACROH2A1, CCN2,
VAMP8, HNRNPA1, S100A2, MS4A6A, BRD4, SOX9, KRT18, RESF1, TACSTD2, C3, SOD2, MCM2, AHCYL1, AGT, LTF, FBN2, EREG, CKAP4, TNFAIP3, CD99, SERINC1, TMPRSS4, ABCC3, LMCD1, CAV2,
EPCAM, AKR1C1, CYB5R2, STEAP1, F5, HMBOX1, CUX1, ANXA5, PAK1, PLBD1, TNFAIP2, BAZ2B, KPNB1, NINL, TRIM44, ZBTB35, MARCHF6, HNRNPDL, SLC1A3, FNBP1, ZFAND5, SEMA3A, TM4SF4, ATP2B4, FIS1,
DUSP4, EIF5B, CUEDC1, AFF1, SERINC5, ROR1, EPHX2, AMOTL2, EMP1, FSTL1, CYB5A, TRAM1, NKX3-1, CRCT1, FOXA2, COPS5, ST3GAL1, CFI, KLK6, ALDH3B1, BBS1, YBX3, SETD5, SLC14A1, SC5D

Gene set: DNAJC5G
DnaJ heat shock protein family (Hsp40) member C5 gamma (NCBI Entrez Gene Database, 285126)
Link: https://ncbi.nlm.nih.gov/gene/285126
